Organism: Homo sapiens
Source: Enrichr library LINCS L1000 Chem Pert
Set type: genes differentially expressed after treatment with a drug or compound
Resource: https://clue.io/

Up-regulated or higher (47):
VAV3, PKLR, CASKIN2, DICER1, COL1A1, INO80B, PSIP1, NOSIP, CLN3, TMEM258, IL16, SPACA9, SYNGR3, BNC2, UBE2C, GLRA3, PTK2B, RAD50, GYG2, EP300, CD81, CDH3, ADH5, ERLIN1, NQO2,
TAF1A, PKP3, ADRA1A, MEIS3P1, ARHGAP12, MTMR7, LAP3, DTNB, EI24, AMZ2, NBR1, APOE, CASP1, NCR3, ANKRD12, IGHM, MAP2K2, GAPDH, MELK, TLR5, P4HA2, TFDP1

Down-regulated or lower (26):
- ATP2A3 (ATPase sarcoplasmic/endoplasmic reticulum Ca2+ transporting 3)
- AURKA (aurora kinase A)
- BCAR3 (BCAR3 adaptor protein, NSP family member)
- C2CD2 (C2 calcium dependent domain containing 2)
- CCDC40 (coiled-coil domain 40 molecular ruler complex subunit)
- CCL4 (C-C motif chemokine ligand 4)
- CDC16 (cell division cycle 16)
- CLEC5A (C-type lectin domain containing 5A)
- DUSP3 (dual specificity phosphatase 3)
- EFNA4 (ephrin A4)
- EIF4EBP1 (eukaryotic translation initiation factor 4E binding protein 1)
- FBXO11 (F-box protein 11)
- GPR161 (G protein-coupled receptor 161)
- IGF2R (insulin like growth factor 2 receptor)
- IGFALS (insulin like growth factor binding protein acid labile subunit)
- INTS3 (integrator complex subunit 3)
- KIF14 (kinesin family member 14)
- LRRC41 (leucine rich repeat containing 41)
- NUP133 (nucleoporin 133)
- PPFIBP2 (PPFIB scaffold protein 2)
- PPIA (peptidylprolyl isomerase A)
- PSMG1 (proteasome assembly chaperone 1)
- TACC2 (transforming acidic coiled-coil containing protein 2)
- TOR1A (torsin family 1 member A)
- TRAPPC6A (trafficking protein particle complex subunit 6A)
- TRIM2 (tripartite motif containing 2)

Gene set: CPC004 PC3 24H-ag 957-10.0
